PPARA OE MOUSE GSE5777 CREEDSID GENE 271 DOWN
Mus musculus (genes given as human orthologs), ChEA3 benchmark signatures

Content: genes that go down after a single transcription factor is knocked out, knocked down or overexpressed (GEO study)

Genes (346):
ABCB4 ACO2 ACTB ACTC1 ACTG1 ACTN2 ACTN3 ADSS1 AGL AIMP2 AK1 AK3 ALB ALDOA ALPK3 AMD1 ANK1 ANKRD2 APOBEC2 ARFGAP2 ARL3 ART3 ASB10 ASB11 ASB12
ASB5 ATL2 ATP1B1 ATP1B2 ATP5F1A ATP5F1B ATP5F1E ATP5MC1 ATP6V0C ATP6V1G1 BEX1 BSG CALM1 CALM2 CAMK2G CAPN3 CAPZA2 CAPZB CARM1 CASQ1 CAV3 CBFB CCDC6 CCT5 CD24
CDC34 CDC42 CHAC1 CIB2 CITED2 CKMT2 CLTC CLU CMBL CMYA5 COL3A1 COPS3 COX7A2 COXFA4 CPE CSDE1 CSNK1A1 CTBP1 CTDNEP1 CYC1 CYSTM1 DCAF11 DDIT4 DDIT4L DENND4B
DLAT DNAJB5 DNAJC15 DNASE1L1 DRAP1 DUSP1 DUSP13B DVL1 E2F6 EEF1G EGLN2 EIF3I EIF4A2 EIF4G2 EIF5A ELOB ENO3 ERO1A FAM162A FASTK FERMT2 FITM1 FLNC FXYD1 GET3
GMPR GOT1 GOT2 GPC1 GPCPD1 GPD1 GPD2 GPT2 GPX1 GSK3A GSTP1 GYG1 H1-0 H1-2 H3-3A HACD1 HIPK3 HK2 HNRNPAB HSPB2 HSPB7 IDH3A IDH3G IRS1 ITM2A
JPH1 KCMF1 KCNA7 KIF1B KLHDC3 LAPTM4A LSP1 MACROD1 MAP2K6 MAPK12 MAPKAPK2 MARCHF6 MAT2A MB MBNL1 MCL1 MDH2 METAP2 MLF1 MORF4L1 MORF4L2 MPND MRPL2 MRPL42 MSRB1
MYF6 MYH1 MYH7 MYL1 MYL11 MYL2 MYL3 MYL9 MYO18A MYOM1 MYOZ1 MYOZ2 NACA NDUFA13 NDUFA7 NDUFB10 NDUFS6 NDUFV1 NFIX NME2 NR1D2 NR4A1 NRAP NREP NT5DC3
NUDT4 OAT OAZ1 ODC1 OXCT1 PABPC4 PADI2 PAIP2 PCBP1 PCBP2 PDE4DIP PDHA1 PDK2 PDLIM3 PDLIM7 PFKM PFN1 PFN2 PGK1 PGM2 PHKA1 PHKB PHKG1 PIGP PIGQ
PITPNA PKDCC PKIA PKM PLPP7 POLR2M PPP1CA PPP1CC PPP1R14C PPP1R3C PRDX3 PRKAR1A PRXL2B PSENEN PSMA3 PSMC3 PSMD8 PSME4 PTP4A2 PYGM RAB7A RABGEF1 RAMP1 RANGRF RBM38
RHEB RHOQ RNF123 RNF187 RPL10 RPL13 RPL27 RPL35A RPL38 RPL39 RPL3L RPL6 RPL7 RPL9 RPP25L RPS14 RPS15 RPS15A RPS2 RPS27A RPS6KA2 RTN2 RTN4 RWDD1 RYR1
SAMD4A SAMM50 SAR1B SCN1B SDHA SDHC SEC61B SELENOT SELENOW SERPINE2 SGCA SGCG SGK1 SH3BGR SLC16A3 SLC25A11 SLC25A4 SLC2A4 SLC37A4 SLC38A2 SLC38A4 SLC47A1 SMAD4 SMARCD3 SMOX
SMPD1 SMPX SMYD2 SNRNP27 SNTA1 SNX17 SNX3 SPAG7 SPCS1 SPNS2 SQSTM1 SRP68 ST3GAL5 ST8SIA5 SUN2 SVIL SYNGR2 SYNPO2 SYPL1 SYPL2 TCAP TCP1 TECR TFRC THBS4
TIMM17A TIMM23 TMCC2 TMED2 TMEM147 TMEM230 TMEM38A TMOD4 TNFAIP2 TNNC1 TNNI1 TNNI2 TNNT1 TNNT3 TOB1 TPI1 TPM2 TRIM54 TTN TUBA1A TUBA4A TUBA8 UBAC1 UBALD2 UBE2B
UBE2D1 UBE2D3 UBE2E1 UBE2G1 UBXN1 UGP2 UQCC2 UQCRFS1 UQCRH USP47 VAPA VBP1 VCP VDAC2 VDAC3 WFDC1 WNK1 YBX3 YIPF7 YWHAE ZFAND5
